Organism: Homo sapiens
Source: Enrichr library LINCS L1000 Chem Pert
Set type: genes differentially expressed after treatment with a drug or compound
Resource: https://clue.io/

Up-regulated or higher (35):
- AGPAT2 (1-acylglycerol-3-phosphate O-acyltransferase 2)
- AKAP13 (A-kinase anchoring protein 13)
- AP1M2 (adaptor related protein complex 1 subunit mu 2)
- APOE (apolipoprotein E)
- ARHGEF15 (Rho guanine nucleotide exchange factor 15)
- ATF1 (activating transcription factor 1)
- ATG9A (autophagy related 9A)
- ATP6V1E1 (ATPase H+ transporting V1 subunit E1)
- B4GALT4 (beta-1,4-galactosyltransferase 4)
- BLCAP (BLCAP apoptosis inducing factor)
- BPESC1 (blepharophimosis, epicanthus inversus and ptosis candidate 1)
- CAPZA2 (capping actin protein of muscle Z-line subunit alpha 2)
- CCHCR1 (coiled-coil alpha-helical rod protein 1)
- CDC40 (cell division cycle 40)
- CORO1A (coronin 1A)
- CREB3L1 (cAMP responsive element binding protein 3 like 1)
- DBR1 (debranching RNA lariats 1)
- DIPK2B (divergent protein kinase domain 2B)
- GAS2 (growth arrest specific 2)
- HEBP1 (heme binding protein 1)
- HLF (HLF transcription factor, PAR bZIP family member)
- HLTF (helicase like transcription factor)
- HNRNPH3 (heterogeneous nuclear ribonucleoprotein H3)
- HOMER2 (homer scaffold protein 2)
- ITGA2B (integrin subunit alpha 2b)
- KIF18B (kinesin family member 18B)
- LILRB3 (leukocyte immunoglobulin like receptor B3)
- NFATC3 (nuclear factor of activated T cells 3)
- PTK2B (protein tyrosine kinase 2 beta)
- PTPRC (protein tyrosine phosphatase receptor type C)
- SMNDC1 (survival motor neuron domain containing 1)
- TBXA2R (thromboxane A2 receptor)
- TMEM97 (transmembrane protein 97)
- VAV3 (vav guanine nucleotide exchange factor 3)
- ZNF451 (zinc finger protein 451)

Down-regulated or lower (28):
ABCA5, ABR, ALDH7A1, ANK2, APOC1, ARHGAP25, ATP6V0A1, BHLHE40, CACYBP, CAPN9, CCDC15, CEP85, CLPP, COPS7B, COPS8, DCUN1D4, FERMT2, HFE, INTS3, KAZALD1, KCNS3, KRT84, LINC00574, LSM14A, NPRL2,
OR2J3, SERPINA6, SLC5A6

Gene list: CPC002 PC3 24H-l-165,041-10.0
